Gene list: Dhx9 Npm1 Silencing Rna-Seq GSE124626 2
Species: Homo sapiens
Database: Enrichr library RNAseq Automatic GEO Signatures Human
Study: GSE124626
Set type: genes differentially expressed between conditions of a GEO RNA-seq study

Up-regulated or higher (250):
AAGAB, AKAP9, ANKRD20A5P, AP3S1, ARL1, ASNS, ATG12, AUP1, BANF1, BCCIP, BIRC5, BIVM-ERCC5, BOD1, BUB3, C1QBP, CALU, CCDC88A, CCNC, CCND3, CCT3, CD59, CDC20, CDC26, CDK10, CDK2AP1,
CDO1, CENPE, CENPH, CEP170, CEP290, CIT, CLUH, CMBL, CNDP2, CNOT7, COX6C, CTB-50L17.10, CTNNAL1, CYP4F35P, CYRIB, DDX10, DDX18, DDX21, DDX56, DENR, DHX16, DHX9, DNAJA1, DPYSL3, E2F2,
EBNA1BP2, EGR1, EHBP1L1, EIF3B, EIF5A, EIF5B, ELOA, ELOF1, EMG1, ESF1, ESYT2, EYA3, FAM168B, FAM32A, FARP2, FBXL12, FXR2, G3BP2, GABPA, GARS1, GAS6, GATC, GBA1, GOPC, GPRC5A,
GRWD1, GSE1, GTPBP4, H1-10, H3-3A, HAUS6, HMGA2, HOXB2, HSP90AA1, HSP90AB1, HSPA9, HSPD1, HSPE1, IFRD2, ILF3, IMP4, ISOC1, ITGA6, ITPA, ITPRID2, KATNAL1, KCTD5, KIF20B, KMT5A, KRTAP2-3,
LARP4, LRPPRC, LRRC58, LRRK1, LSM3, LSM7, MAEA, MAGEA12, MAGEA3, MAGEA4, MAGEA6, MAP2K4, MAPKAP1, MARS1, MAT2A, MBTPS1, MCFD2, MCL1, MCRS1, MCUR1, MET, MIEF1, MOK, MRM2, MRPL45,
MRPS23, MSRB3, MTAP, MTRF1L, MYC, NGRN, NIP7, NME1, NOC2L, NR2F2, NRAS, NRBF2, NRIP1, NSD2, NSMF, NUDCD1, ODC1, PDCD2, PDCD6, PDIA4, PEA15, PIP4K2A, PIP4K2B, PKIB, POLR1E,
PRKCSH, PRR11, PSMG4, PTPMT1, PTPN1, PTPN13, PTPN14, PTPRF, PYGO2, RAB7A, RABEPK, RABGGTB, RAD54L2, RAP1GAP2, RB1CC1, RBPJ, REPS1, RESF1, RFK, RIF1, RNF6, RP3-461F17.3, RPL34, RPL38, RPL6,
RPL7, RPL7L1, RPTOR, RRS1, RSL24D1, RTCB, SALL3, SBNO1, SCAF1, SCRN1, SEC62, SEL1L, SEPTIN10, SERPINE1, SF3A3, SH2D5, SHMT2, SLC19A1, SLC31A1, SLC36A1, SLC3A2, SLC45A4, SLC7A2, SLC7A5, SLK,
SMAP1, SMG9, SOCS7, SON, SPG21, SPIRE1, SRPRA, STAG2, STC1, STMN1, SYNE1, TADA3, TAF1D, TEX261, TIMM50, TMED7-TICAM2, TMEM158, TMEM33, TMX2, TNPO2, TOMM20, TOMM22, TOR4A, TRMT112, TRMT2A,
TRMT61A, TRUB2, TTL, TWNK, TYW1, U2SURP, UAP1, UNC119B, URI1, UTP4, VAMP7, VGLL4, WDFY2, WDR1, WDR46, WDR5, WDR76, WSB1, WWTR1, XRCC4, YTHDF3, ZBED4, ZCCHC3, ZNF146, ZNF519

Down-regulated or lower (250):
ADAM19, AFF1, AHNAK, ALDH3B1, AMOTL1, ANKRD50, ANKRD52, ANLN, ANXA6, APP, ARHGEF40, ARHGEF6, ASAP2, ASPH, ATL3, ATP2B4, ATXN1, BEX3, BHLHE40, BIRC3, BMP1, BMP2K, BMPR2, BRWD3, CALM3,
CAPN2, CARMIL1, CBX5, CCN1, CCN2, CCND1, CD82, CDK6, CDKN2B, CDV3, CKAP4, CLU, CNN2, CNOT6, COG5, COL11A1, COL12A1, COL18A1, COL6A2, CREB3L1, CXADR, CYBRD1, DCP2, DDAH1, DDR1,
DENND5B, DHCR24, DICER1, DSC2, DSE, DSP, E2F7, EHD1, EHD2, EIF4EBP2, ELL2, ELOVL6, ENDOD1, ENTPD7, EPS8, FAM114A1, FAM222B, FAT4, FBN1, FBN2, FBXO2, FMNL3, FN1, FRAS1, FREM2,
FSTL1, FTL, GALNT2, GLIS3, GNAS, GNS, GOLM1, GPX4, GXYLT1, H1-2, H2BC12, HEG1, HLA-A, HLA-B, HLA-C, HMGCR, HMGCS1, HSPG2, ID1, IDI1, IER3, IGF2BP1, IGF2R, IL13RA1, IL1RAP,
IL32, IL6R, IL6ST, INSIG1, IQGAP2, ITGA3, ITGA5, ITGAV, ITGB3, KIAA1671, KLF10, KLHL15, KRT80, LAMA5, LAMC1, LCOR, LDLR, LGALS3BP, LGMN, LGR4, LIFR, LIMK1, LIN28B, LIN7A, LOXL2,
LPCAT1, LRP1, LRP5, LRRK2, LTBP1, MAGED1, MAMLD1, MAN1A1, MAN2A1, MAP1B, MAP3K14, MAP3K2, MAPK6, MAST2, MCAM, MED12L, MICA, MICAL2, MICB, MIDN, MINK1, MKNK2, MSMO1, MTSS2, MYH9,
MYLIP, MYPN, NAA50, NECTIN2, NFKB2, NIBAN1, NIBAN2, NID1, NOTCH2, NOTCH3, NPM1, NR6A1, NT5E, NUP210, OTUD4, PAG1, PALM, PALS1, PAM, PARP14, PBRM1, PBXIP1, PCMTD1, PCSK5, PEG10,
PER3, PHLPP2, PKD2, PLEKHH1, PLK2, PLOD1, PLOD2, POLQ, POPDC1, PROS1, PRSS23, PTBP3, PTPRJ, PXDN, RAB21, RCN1, RECK, RHOBTB1, RHOC, RNF145, RNF213, ROBO1, ROR1, S100A10, SAMD9L,
SAT1, SCD, SCML2, SEMA3A, SEMA6B, SEPTIN9, SLC9A7, SMAD3, SMAD7, SMARCA2, SOCS3, SPARC, SPOPL, STAT3, STK38, STK40, SVIL, TAGLN2, TANC1, TAPBP, TET1, TFPI2, TGFBI, TGFBR2, TGFBR3,
TJP2, TMBIM6, TMEM123, TMEM132A, TMEM245, TMEM64, TNFRSF21, TNFRSF9, TNRC6A, TNRC6B, TPM1, TRIM16L, TSLIG3A, TTYH3, TUBB2A, UBE2L6, UBN2, VCAN, VCL, VIM, YOD1, ZBTB20, ZMIZ1, ZNF106, ZNF367
